# Vilanterol_SNU-423

Organism: Homo sapiens
Source: Harmonizome dataset Tahoe Therapeutics Tahoe 100M Perturbation Atlas
Set type: drug perturbation
Association: gene-drug perturbation associations by differential expression of gene following drug perturbation
Measurement: gene expression by RNA-seq

Vilanterol perturbation in SNU-423 cell line (Tahoe Therapeutics)

Increased expression (100):
- AKAP12 (A-kinase anchoring protein 12)
- GBE1 (1,4-alpha-glucan branching enzyme 1)
- ZBTB38 (zinc finger and BTB domain containing 38)
- STC1 (stanniocalcin 1)
- MT2A (metallothionein 2A)
- ITGA2 (integrin subunit alpha 2)
- TPT1 (tumor protein, translationally-controlled 1)
- KYNU (kynureninase)
- GAPDH (glyceraldehyde-3-phosphate dehydrogenase)
- DCBLD2 (discoidin, CUB and LCCL domain containing 2)
- HDAC9 (histone deacetylase 9)
- RPS12 (ribosomal protein S12)
- ENO1 (enolase 1)
- SQSTM1 (sequestosome 1)
- PITPNC1 (phosphatidylinositol transfer protein cytoplasmic 1)
- RPS6 (ribosomal protein S6)
- HMGA2 (high mobility group AT-hook 2)
- RND3 (Rho family GTPase 3)
- IFI16 (interferon gamma inducible protein 16)
- BPTF (bromodomain PHD finger transcription factor)
- CTSB (cathepsin B)
- HLA-B (major histocompatibility complex, class I, B)
- TBC1D8 (TBC1 domain family member 8)
- BICC1 (BicC family RNA binding protein 1)
- LRRFIP1 (LRR binding FLII interacting protein 1)
- RPL37A (ribosomal protein L37a)
- EIF1 (eukaryotic translation initiation factor 1)
- STAT3 (signal transducer and activator of transcription 3)
- NR3C1 (nuclear receptor subfamily 3 group C member 1)
- MT1X (metallothionein 1X)
- ATP2B1 (ATPase plasma membrane Ca2+ transporting 1)
- SIPA1L1 (signal induced proliferation associated 1 like 1)
- INHBA (inhibin subunit beta A)
- CPEB4 (cytoplasmic polyadenylation element binding protein 4)
- ARFGEF3 (ARFGEF family member 3)
- RPS8 (ribosomal protein S8)
- PPFIBP1 (PPFIB scaffold protein 1)
- SLC38A2 (solute carrier family 38 member 2)
- DUSP5 (dual specificity phosphatase 5)
- TFPI (tissue factor pathway inhibitor)
- ZSWIM6 (zinc finger SWIM-type containing 6)
- TUT7 (terminal uridylyl transferase 7)
- DOCK5 (dedicator of cytokinesis 5)
- BACE2 (beta-secretase 2)
- PLOD2 (procollagen-lysine,2-oxoglutarate 5-dioxygenase 2)
- RPL23 (ribosomal protein L23)
- RPL26 (ribosomal protein L26)
- CRYBG3 (crystallin beta-gamma domain containing 3)
- RPS3 (ribosomal protein S3)
- ANKRD12 (ankyrin repeat domain 12)
- INTS6 (integrator complex subunit 6)
- ASPH (aspartate beta-hydroxylase)
- NT5E (5'-nucleotidase ecto)
- PMEPA1 (prostate transmembrane protein, androgen induced 1)
- RPS17 (ribosomal protein S17)
- HS2ST1 (heparan sulfate 2-O-sulfotransferase 1)
- GPC6 (glypican 6)
- CTNNB1 (catenin beta 1)
- NAMPT (nicotinamide phosphoribosyltransferase)
- VCAN (versican)
- EPAS1 (endothelial PAS domain protein 1)
- EFNA5 (ephrin A5)
- ARHGAP5 (Rho GTPase activating protein 5)
- IFIT3 (interferon induced protein with tetratricopeptide repeats 3)
- SPTBN1 (spectrin beta, non-erythrocytic 1)
- HERC4 (HECT and RLD domain containing E3 ubiquitin protein ligase 4)
- JMJD1C (jumonji domain containing 1C)
- RPS6KA2 (ribosomal protein S6 kinase A2)
- PMP22 (peripheral myelin protein 22)
- IFI6 (interferon alpha inducible protein 6)
- ABL2 (ABL proto-oncogene 2, non-receptor tyrosine kinase)
- FBXL7 (F-box and leucine rich repeat protein 7)
- POFUT4 (protein O-fucosyltransferase 4)
- SYAP1 (synapse associated protein 1)
- RABGEF1 (RAB guanine nucleotide exchange factor 1)
- NDRG1 (N-myc downstream regulated 1)
- PHF3 (PHD finger protein 3)
- MYO9A (myosin IXA)
- NRIP1 (nuclear receptor interacting protein 1)
- MBNL2 (muscleblind like splicing regulator 2)
- PHLDA1 (pleckstrin homology like domain family A member 1)
- GOLGB1 (golgin B1)
- NFE2L1 (NFE2 like bZIP transcription factor 1)
- RPL37 (ribosomal protein L37)
- HIVEP2 (HIVEP zinc finger 2)
- TRPC1 (transient receptor potential cation channel subfamily C member 1)
- SOX9 (SRY-box transcription factor 9)
- TGM2 (transglutaminase 2)
- ITGA3 (integrin subunit alpha 3)
- INSR (insulin receptor)
- PCBP3 (poly(rC) binding protein 3)
- ZHX2 (zinc fingers and homeoboxes 2)
- BNIP3 (BCL2 interacting protein 3)
- GFPT2 (glutamine--fructose-6-phosphate transaminase 2)
- TGFBI (transforming growth factor beta induced)
- SPTAN1 (spectrin alpha, non-erythrocytic 1)
- IRAK2 (interleukin 1 receptor associated kinase 2)
- SON (SON DNA and RNA binding protein)
- BOD1L1 (biorientation of chromosomes in cell division 1 like 1)
- OSBPL8 (oxysterol binding protein like 8)

Decreased expression (100):
- FN1 (fibronectin 1)
- FRMD4A (FERM domain containing 4A)
- SOD2 (superoxide dismutase 2)
- CADM1 (cell adhesion molecule 1)
- SPARC (secreted protein acidic and cysteine rich)
- MYH9 (myosin heavy chain 9)
- FTH1 (ferritin heavy chain 1)
- TSC22D2 (TSC22 domain family member 2)
- QKI (QKI, KH domain containing RNA binding)
- TRIO (trio Rho guanine nucleotide exchange factor)
- PDE10A (phosphodiesterase 10A)
- ATP13A3 (ATPase 13A3)
- ERO1A (endoplasmic reticulum oxidoreductase 1 alpha)
- UGCG (UDP-glucose ceramide glucosyltransferase)
- ZFAND3 (zinc finger AN1-type containing 3)
- AKT3 (AKT serine/threonine kinase 3)
- TAPBP (TAP binding protein)
- RBM39 (RNA binding motif protein 39)
- FRMPD4 (FERM and PDZ domain containing 4)
- YBX1 (Y-box binding protein 1)
- DST (dystonin)
- FNDC3B (fibronectin type III domain containing 3B)
- VEGFA (vascular endothelial growth factor A)
- PCBP2 (poly(rC) binding protein 2)
- ZNF292 (zinc finger protein 292)
- THBS1 (thrombospondin 1)
- SPAG9 (sperm associated antigen 9)
- GOLGA4 (golgin A4)
- ITGB1 (integrin subunit beta 1)
- HELZ (helicase with zinc finger)
- CDH13 (cadherin 13)
- UBE2E2 (ubiquitin conjugating enzyme E2 E2)
- PTMA (prothymosin alpha)
- TENM2 (teneurin transmembrane protein 2)
- DLG1 (discs large MAGUK scaffold protein 1)
- COL6A3 (collagen type VI alpha 3 chain)
- GRIN2A (glutamate ionotropic receptor NMDA type subunit 2A)
- TNS3 (tensin 3)
- AFF4 (ALF transcription elongation factor 4)
- EGR1 (early growth response 1)
- PABPC1 (poly(A) binding protein cytoplasmic 1)
- WTAP (WT1 associated protein)
- CCNL1 (cyclin L1)
- KCNMA1 (potassium calcium-activated channel subfamily M alpha 1)
- SCD (stearoyl-CoA desaturase)
- COL1A2 (collagen type I alpha 2 chain)
- DIAPH2 (diaphanous related formin 2)
- POTEF (POTE ankyrin domain family member F)
- ICAM1 (intercellular adhesion molecule 1)
- EXT1 (exostosin glycosyltransferase 1)
- IGFBP3 (insulin like growth factor binding protein 3)
- MARCKS (myristoylated alanine rich protein kinase C substrate)
- EPB41L2 (erythrocyte membrane protein band 4.1 like 2)
- PTPRJ (protein tyrosine phosphatase receptor type J)
- SBF2 (SET binding factor 2)
- TMEM123 (transmembrane protein 123)
- TPM4 (tropomyosin 4)
- TPM1 (tropomyosin 1)
- IL1RAPL1 (interleukin 1 receptor accessory protein like 1)
- EEF1G (eukaryotic translation elongation factor 1 gamma)
- IQCJ-SCHIP1 (IQCJ-SCHIP1 readthrough)
- ELL2 (elongation factor for RNA polymerase II 2)
- MAML2 (mastermind like transcriptional coactivator 2)
- UBA6 (ubiquitin like modifier activating enzyme 6)
- UBE2H (ubiquitin conjugating enzyme E2 H)
- WAC (WW domain containing adaptor with coiled-coil)
- CSDE1 (cold shock domain containing E1)
- RBPJ (recombination signal binding protein for immunoglobulin kappa J region)
- EDIL3 (EGF like and discoidin domains 3)
- MATR3 (matrin 3)
- CTSD (cathepsin D)
- TFG (trafficking from ER to golgi regulator)
- PGK1 (phosphoglycerate kinase 1)
- RLF (RLF zinc finger)
- TMSB10 (thymosin beta 10)
- HNRNPA1 (heterogeneous nuclear ribonucleoprotein A1)
- P4HB (prolyl 4-hydroxylase subunit beta)
- ANLN (anillin, actin binding protein)
- FLNA (filamin A)
- SDK1 (sidekick cell adhesion molecule 1)
- ARF4 (ARF GTPase 4)
- IGF2BP2 (insulin like growth factor 2 mRNA binding protein 2)
- NT5C2 (5'-nucleotidase, cytosolic II)
- RTN4 (reticulon 4)
- SMG1 (SMG1 nonsense mediated mRNA decay associated PI3K related kinase)
- ANXA2 (annexin A2)
- RICTOR (RPTOR independent companion of MTOR complex 2)
- MARCHF6 (membrane associated ring-CH-type finger 6)
- LCORL (ligand dependent nuclear receptor corepressor like)
- FXR1 (FMR1 autosomal homolog 1)
- AFDN (afadin, adherens junction formation factor)
- PTPRK (protein tyrosine phosphatase receptor type K)
- LOC112694756 (uncharaterized LOC112694756)
- NPEPPS (aminopeptidase puromycin sensitive)
- BNC2 (basonuclin zinc finger protein 2)
- WSB1 (WD repeat and SOCS box containing 1)
- COL1A1 (collagen type I alpha 1 chain)
- CCBE1 (collagen and calcium binding EGF domains 1)
- LGALS3BP (galectin 3 binding protein)
- SFRP1 (secreted frizzled related protein 1)
